Gene list: CPC014 MCF7 24H-BRD-K05977823-10.0
Species: Homo sapiens
Database: Enrichr library LINCS L1000 Chem Pert
Set type: genes differentially expressed after treatment with a drug or compound
Resource: https://clue.io/

Up-regulated or higher (58):
- ABCA5 (ATP binding cassette subfamily A member 5)
- ACKR4 (atypical chemokine receptor 4)
- ADH5 (alcohol dehydrogenase 5 (class III), chi polypeptide)
- AK2 (adenylate kinase 2)
- ALMS1 (ALMS1 centrosome and basal body associated protein)
- ATP2B1 (ATPase plasma membrane Ca2+ transporting 1)
- CCL17 (C-C motif chemokine ligand 17)
- CEBPD (CCAAT enhancer binding protein delta)
- CFH (complement factor H)
- CLASP2 (cytoplasmic linker associated protein 2)
- CLEC16A (C-type lectin domain containing 16A)
- CLN8 (CLN8 transmembrane ER and ERGIC protein)
- CNPPD1 (cyclin Pas1/PHO80 domain containing 1)
- COMMD8 (COMM domain containing 8)
- CREM (cAMP responsive element modulator)
- CRYZ (crystallin zeta)
- CTBP2 (C-terminal binding protein 2)
- CYLD (CYLD lysine 63 deubiquitinase)
- DIMT1 (DIM1 rRNA methyltransferase and ribosome maturation factor)
- DNAI2 (dynein axonemal intermediate chain 2)
- DPY19L4 (dpy-19 like 4)
- DTX2 (deltex E3 ubiquitin ligase 2)
- DUSP22 (dual specificity phosphatase 22)
- EHD3 (EH domain containing 3)
- ELOVL6 (ELOVL fatty acid elongase 6)
- EPHA7 (EPH receptor A7)
- EPHX2 (epoxide hydrolase 2)
- GADD45B (growth arrest and DNA damage inducible beta)
- GGCX (gamma-glutamyl carboxylase)
- GNAI3 (G protein subunit alpha i3)
- GNL3L (G protein nucleolar 3 like)
- HAVCR1 (hepatitis A virus cellular receptor 1)
- HDGFL3 (HDGF like 3)
- HEXB (hexosaminidase subunit beta)
- HIC2 (HIC ZBTB transcriptional repressor 2)
- HLA-DMA (major histocompatibility complex, class II, DM alpha)
- HUNK (hormonally up-regulated Neu-associated kinase)
- IFNW1 (interferon omega 1)
- IGFBP1 (insulin like growth factor binding protein 1)
- ITGA8 (integrin subunit alpha 8)
- KBTBD2 (kelch repeat and BTB domain containing 2)
- KIF15 (kinesin family member 15)
- L1CAM (L1 cell adhesion molecule)
- LINC01565 (long independently transcribed non-coding RNA 1565)
- NOP14-AS1 (NOP14 antisense RNA 1)
- NOX4 (NADPH oxidase 4)
- NR1H2 (nuclear receptor subfamily 1 group H member 2)
- NUP133 (nucleoporin 133)
- PPFIBP1 (PPFIB scaffold protein 1)
- RPL18 (ribosomal protein L18)
- SH3BP5 (SH3 domain binding protein 5)
- TCERG1 (transcription elongation regulator 1)
- ZNF821 (zinc finger protein 821)
- ZNF83 (zinc finger protein 83)
- ZWILCH (zwilch kinetochore protein)
- ZWINT (ZW10 interacting kinetochore protein)
- ZXDB (zinc finger X-linked duplicated B)
- ZXDC (ZXD family zinc finger C)

Down-regulated or lower (95):
- SLC14A2 (solute carrier family 14 member 2)
- LSR (lipolysis stimulated lipoprotein receptor)
- KIFBP (kinesin family binding protein)
- TFDP1 (transcription factor Dp-1)
- DOCK6 (dedicator of cytokinesis 6)
- RRN3 (RNA polymerase I transcription factor RRN3)
- GABRG2 (gamma-aminobutyric acid type A receptor subunit gamma2)
- PSME2 (proteasome activator subunit 2)
- ALDH6A1 (aldehyde dehydrogenase 6 family member A1)
- GORASP2 (golgi reassembly stacking protein 2)
- ASGR2 (asialoglycoprotein receptor 2)
- GPAA1 (glycosylphosphatidylinositol anchor attachment 1)
- FGF18 (fibroblast growth factor 18)
- CLDN9 (claudin 9)
- PTBP2 (polypyrimidine tract binding protein 2)
- ATP6V1D (ATPase H+ transporting V1 subunit D)
- APOC4 (apolipoprotein C4)
- GPLD1 (glycosylphosphatidylinositol specific phospholipase D1)
- CNTLN (centlein)
- RAB27A (RAB27A, member RAS oncogene family)
- LDAH (lipid droplet associated hydrolase)
- ASS1 (argininosuccinate synthase 1)
- C2CD2 (C2 calcium dependent domain containing 2)
- C11orf71 (chromosome 11 open reading frame 71)
- CDKL5 (cyclin dependent kinase like 5)
- PDE4DIP (phosphodiesterase 4D interacting protein)
- CENPA (centromere protein A)
- DAXX (death domain associated protein)
- NET1 (neuroepithelial cell transforming 1)
- HROB (homologous recombination factor with OB-fold)
- BAD (BCL2 associated agonist of cell death)
- BZW1 (basic leucine zipper and W2 domains 1)
- TRAM2 (translocation associated membrane protein 2)
- CEND1 (cell cycle exit and neuronal differentiation 1)
- ACTB (actin beta)
- ELAC2 (elaC ribonuclease Z 2)
- GARNL3 (GTPase activating Rap/RanGAP domain like 3)
- RPN1 (ribophorin I)
- MAP1LC3B (microtubule associated protein 1 light chain 3 beta)
- ARMC8 (armadillo repeat containing 8)
- GFI1B (growth factor independent 1B transcriptional repressor)
- ASRGL1 (asparaginase and isoaspartyl peptidase 1)
- DUSP3 (dual specificity phosphatase 3)
- ANKRD2 (ankyrin repeat domain 2)
- ASH1L (ASH1 like histone lysine methyltransferase)
- C8orf44 (chromosome 8 putative open reading frame 44)
- GUCY1A2 (guanylate cyclase 1 soluble subunit alpha 2)
- DEGS1 (delta 4-desaturase, sphingolipid 1)
- CDC16 (cell division cycle 16)
- GRID2 (glutamate ionotropic receptor delta type subunit 2)
- LAGE3 (L antigen family member 3)
- ANKLE2 (ankyrin repeat and LEM domain containing 2)
- CDH18 (cadherin 18)
- CES3 (carboxylesterase 3)
- WASF3 (WASP family member 3)
- ZZZ3 (zinc finger ZZ-type containing 3)
- ACOT13 (acyl-CoA thioesterase 13)
- TIMM17B (translocase of inner mitochondrial membrane 17B)
- GAP43 (growth associated protein 43)
- MYL9 (myosin light chain 9)
- CEACAM21 (CEA cell adhesion molecule 21)
- BTN3A1 (butyrophilin subfamily 3 member A1)
- ZNF839 (zinc finger protein 839)
- CEP135 (centrosomal protein 135)
- COA1 (cytochrome c oxidase assembly factor 1)
- AP3S2 (adaptor related protein complex 3 subunit sigma 2)
- CYP51A1 (cytochrome P450 family 51 subfamily A member 1)
- STAT5B (signal transducer and activator of transcription 5B)
- GPATCH3 (G-patch domain containing 3)
- AMBRA1 (autophagy and beclin 1 regulator 1)
- ERG (ETS transcription factor ERG)
- ARHGDIB (Rho GDP dissociation inhibitor beta)
- ARMH3 (armadillo like helical domain containing 3)
- SGF29 (SAGA complex associated factor 29)
- INPP1 (inositol polyphosphate-1-phosphatase)
- SATB1 (SATB homeobox 1)
- CD47 (CD47 molecule)
- GRK3 (G protein-coupled receptor kinase 3)
- GK (glycerol kinase)
- FOLH1 (folate hydrolase 1)
- PRCP (prolylcarboxypeptidase)
- WDR83OS (WD repeat domain 83 opposite strand)
- DMWD (DM1 locus, WD repeat containing)
- GNAS (GNAS complex locus)
- ADCY1 (adenylate cyclase 1)
- H2BC5 (H2B clustered histone 5)
- ATP5MJ (ATP synthase membrane subunit j)
- ZZEF1 (zinc finger ZZ-type and EF-hand domain containing 1)
- CDHR1 (cadherin related family member 1)
- CD86 (CD86 molecule)
- ASB1 (ankyrin repeat and SOCS box containing 1)
- ZC2HC1C (zinc finger C2HC-type containing 1C)
- ADAM5 (ADAM metallopeptidase domain 5 (pseudogene))
- C6orf62 (chromosome 6 open reading frame 62)
- H2AZ2 (H2A.Z variant histone 2)
